Organism: Homo sapiens
Source: ChEA3 benchmark signatures
Content: genes that go down after a single transcription factor is knocked out, knocked down or overexpressed (GEO study)

Genes (270):
AASDHPPT, ABCE1, ACAT1, ACP1, AGA, AMY1C, ANP32B, ANXA1, ANXA7, ARL4A, ARMCX2, ASNS, ATIC, ATP6AP2, AXIN1, BCAT1, BCL2L13, BRIX1, BTF3, C2CD5, CAPZA2, CCDC59, CCND2, CCNI, CCT2,
CCT8, CEBPB, CEBPZ, CHCHD2, CKS2, CLEC2D, CLINT1, CNIH4, CNN3, COL5A2, COPS7A, COQ10B, COX6C, COX7A2, COX7C, CPED1, CRYZ, CUL5, DCP2, DDX18, DDX5, DEK, DHX15, DKC1, DNAJA1,
DNAJA3, DNAJC8, DOCK10, DPYSL2, EEF1A1, EHBP1, EIF1, EIF3A, EIF3K, EIF3L, EIF3M, EIF4A1, EIF4A2, EIF4G2, EML4, EMP1, ENO1, EPRS1, ERH, FBL, FBXO11, GARS1, GCG, GFPT1, GHITM,
GID8, GJA1, GNL2, GNPDA1, GTF2F2, GTPBP4, H1-0, H4C3, HDDC2, HEATR1, HEBP1, HNRNPA0, HNRNPA2B1, HSPA9, HSPH1, IDH1, ILF2, IST1, KLHL9, KPNA4, KPNB1, LARS1, LOX, LUM, LYRM2,
MAK16, MAPK6, MARCHF7, MAT2A, MCM3, MCM6, MDH1, MKRN1, MMP10, MORF4L1, MRPS17, MTHFD2, MTPN, MTREX, MYL12B, NAP1L1, NARS1, NCAM2, NDUFA1, NDUFA8, NDUFAF2, NDUFB5, NDUFB6, NDUFB8, NEK2,
NIFK, NOC3L, NOLC1, NONO, NOP10, NOP58, NPM3, NR2F2, NUP107, NUP205, OXR1, PARK7, PCCB, PCID2, PCNP, PELO, PGRMC1, PLRG1, POLR1D, PPP1CC, PPP2R5E, PRDX3, PRDX4, PRDX6, PRMT3,
PRR13, PSMB1, PSMB3, PSMB7, PSMC1, PSMC2, PSMC6, PSMD7, PTBP3, PTGS2, PTPN11, RAB10, RAB7A, RACK1, RAI14, RAN, REXO2, RGS2, RPF2, RPL10A, RPL12, RPL13AP20, RPL17, RPL18A, RPL19,
RPL21, RPL24, RPL26, RPL27, RPL27A, RPL30, RPL35, RPL35A, RPL36AL, RPL37A, RPL39, RPL4, RPL41, RPL5, RPL9, RPLP0, RPS10, RPS11, RPS13, RPS15A, RPS16, RPS17, RPS21, RPS25, RPS27A,
RPS29, RPS3, RPS3A, RPS4X, RPS6, RPS6KB1, RRAGA, RRP15, RSL24D1, SAE1, SARNP, SDE2, SEM1, SEPTIN9, SET, SF3B6, SLC25A3, SLC25A5, SLC2A3, SLC38A2, SLC7A1, SLIRP, SNHG5, SNRNP27, SNRPA1,
SNRPB2, SNRPD2, SNRPF, SOD1, STAM, STOML2, SUZ12, SYT11, TBPL1, TDG, TEAD2, TFB2M, TFPI, TFRC, THOC7, TMA7, TMEM123, TOMM20, TOMM70, TPT1, TRIB3, TSEN15, TUG1, TXLNA, TXN,
UBC, UBE2G1, UCHL5, UQCRBP1, UQCRFS1, UQCRH, UQCRQ, VBP1, VDAC3, VIM, VMA21, VPS29, WDR59, YPEL5, YWHAQ, ZBTB33, ZFAND5, ZFP91, ZNF207, ZNF25

Experiment: NR2F2 KD HUMAN GSE47438 CREEDSID GENE 2214 DOWN
